Organism: Homo sapiens
Source: ChEA3 benchmark signatures
Content: genes that go up after a single transcription factor is knocked out, knocked down or overexpressed (GEO study)

Genes (359):
LGALS3 SPP1 GDF15 EMP1 KDELR3 SPATA20 LPAR6 CEBPD SLC14A1 NUPR1 PID1 IGFBP2 SELENOP ABCA8 GAS2 SERPING1 BHLHE40 S100A3 IRF9 COL1A2 PIM1 ITGA4 TMEM100 EFNA1 PRSS23
TRAM2 ANXA4 NES DSP AQP1 TNFSF4 RGS20 PDLIM1 UBE2H KLF9 SOBP LIF TGFB1I1 PAMR1 PRL CRABP2 NID1 SULF1 DDIT4 CORO2B CCN2 CA12 FAM114A1 KLF5 S100A10
PTGS2 MATN2 OSMR COL1A1 COL4A1 PLAT UPP1 SNAI2 IGFBP6 SLC12A8 FMO1 ROBO1 LPL PCK1 NID2 OAS1 GUCY1A1 MXRA5 PLAU FHL1 ISG20 GFPT2 TP53I3 TFAP2B NR3C1
VLDLR IL1B TGFBR2 PTPRE MARCHF3 KIFAP3 SOX9 CCL20 SORL1 RELB DKK1 EHD3 ITPR1 ATP10D MYLIP SLC17A5 PTN HEY1 LRRC17 SPARCL1 MOXD1 OLFML2B DENND5B CDC42EP3 SRPX
EDN1 ABCA4 PCOLCE MFAP2 TNS3 IER3 NNMT LITAF FOXC1 LRP10 HGF KLHL24 ANGPT1 FILIP1L POPDC2 LRP1B AREG WIPI1 MVP ENDOD1 PMP22 LXN ITGA8 JAM2 ARHGAP29
ADM HTRA1 LAMA4 S100A4 NDRG1 FBLN5 CDH13 SPOCK1 SYNE3 FGL2 CCL2 PLK2 PPIC ADGRL2 L1CAM TBC1D4 KCNMB4 VCAN ARSJ CAMK2N1 HRH1 ORAI3 LRP1 PLA2G4C GSDME
MGP PDE4B COL6A3 MICAL1 IRF1 GBP2 PCSK1 COL11A1 KLF3-AS1 GPNMB COL6A2 GAP43 PLXNC1 OPTN ARMCX1 TRIL KCTD12 KDR PBXIP1 P4HA2 BBOX1 LEFTY2 CTSF ANOS1 IFITM2
IFITM1 CLU MTUS1 CSGALNACT1 PTX3 SERPINE1 TNFSF18 PDP1 TSC22D1 CTSB EMID1 MANBA SPARC IGFBP3 ENC1 TNFSF15 CLIP3 SYNPO LMCD1 PDZRN3 LMO2 PDGFRL PDZD2 RBMS3 RGS16
SLC5A3 FAP THBS1 CHST2 ASPN PLSCR4 BNC2 OLFML2A THSD7A CXCL14 TNFAIP3 SEMA3C SNX7 GEM ZFP36 EPAS1 NQO1 RTN1 DCHS1 BACH2 CCNG2 IL6ST SAT1 RFTN1 NBEA
FZD7 CALCOCO1 RGS4 IGFBP5 CD9 LOX HEG1 PDGFRB DACH1 COL5A3 SEMA3A MMP2 BMP5 RAI14 RNASE4 PNRC1 NEDD9 TNIK S100A2 NDNF CRISPLD2 MEF2C GPX3 F2RL1 LARP6
CRABP1 PHLDA1 EPS8 GAS7 TGFBR3 CYTL1 ITGA1 MTCL1 CDH2 SLC22A4 CPE FAM110B CHRNA9 RHOC GUCY1B1 SCRG1 DDR1 CXCL12 CTSO GAA MME CYP1B1 ALDH1A3 A2M COL5A1
SEMA6D PRSS12 CEACAM1 FOXO1 EDNRA F2RL2 CXCL8 IFIT3 MFAP4 MGLL PDGFRA GSN DRAM1 KIF5C POLD4 RHOBTB1 NUAK1 TDO2 NR4A2 LTBP3 MXD4 FOS P3H2 CLIP2 IL32
STON1 TENM3 PLAAT4 IFITM3 IL33 TMEM45A FAR2 MAGED2 MMP10 TRIM62 GPRC5A COLEC12 TGFBI SYNGR3 ITGAV CRYAB ZFHX4 SPRY2 RASL11B EFEMP2 NLRP1 NBL1 BTG1 CEMIP TFPI2
FBN1 DLK1 GATA6 C1R MYLK RAB27A ECM2 SNED1 IGFBP7 DHRS3 PDLIM3 LOXL2 JUNB RAMP1 SERPINF1 LRRC32 LINC00312 RGS5 RIN2 BBOF1 STC1 LTBP1 PPP1R3C CHST15 CFI
NT5E VCAM1 CALHM2 LIMCH1 DPYD SPRY1 GUCY1A2 UBE2L6 DACT1

Experiment: FLI1 KD HUMAN GSE27524 CREEDSID GENE 1597 UP
